Gene set: PADI4
Species: Homo sapiens
Database: Harmonizome dataset CM4AI KOLF21J CRISPRi Gene Perturbation Atlas
Description: peptidyl arginine deiminase, type IV. This gene is a member of a gene family which encodes enzymes responsible for the conversion of arginine residues to citrulline residues. This gene may play a role in granulocyte and macrophage development leading to inflammation and immune response. [provided by RefSeq, Jul 2008] (NCBI Entrez Gene Database, 23569)
Set type: gene perturbation
Association: gene-gene perturbation associations by differential expression of gene A following perturbation of gene B
Measurement: gene expression by RNA-seq

Increased expression (236):
ZACN, CASP5, IL5RA, CLEC19A, ADTRP, CXorf65, GJB4, TKTL1, MUC5B, UCP1, HORMAD1, TM4SF1, CD160, NKAPL, MS4A4A, SERPINA10, LRRTM2, IL22RA1, NANOS3, NXPH4, TRIM15, MUC6, OR52E8, DEFB106B, CAPS,
BMP5, C2orf78, STAP1, FXYD3, GALP, TSSK1B, MAGEC3, C5orf46, VSX1, IL2RB, MMP20, BSX, C1orf141, OR1L8, KCNE1, CD68, UGT1A8, DLL4, HBZ, B3GNT3, ANGPTL5, INHBC, SPMIP9, HTD2, EIF2S3B,
HBG1, ALX4, MYH1, COXFA4L3, OTOR, SPATA31C1, PDC, CRACDL, RNF227, MPIG6B, TEX53, RAB4A-AS1, MDFIC2, H4C15, OR52P1, LHFPL7, PEAK3, ARMH2, CCDC197, C20orf202, TMPRSS3, PTGDR2, CFAP99, PRB2, CCIN,
ACTL10, OR2A5, OR2A25, SYCP2, TPBGL, IL31RA, OR2A12, RNF113B, PROZ, CFC1, MAGIX, NPIPB8, GPR83, TIMD4, OPN4, IL1RN, OR2L2, FOXQ1, SYNGR4, DCT, S100A14, CYSLTR1, NOX1, LHX5, CPA3,
TAF7L, PAGE4, GRIN1, OR13G1, BARHL2, HSPB9, FCN1, CEACAM16, SMYD1, CPZ, GBA3, FBXO39, NCR3, IRGM, SVOP, TAAR2, CTSF, LY96, ITGB7, ZC3H12D, CTSS, B4GALNT2, PRTN3, KLK11, F13B,
POU2AF1, C22orf42, NR5A1, LMOD3, DNTT, P2RX6, EMILIN1, CLUL1, FOXF2, ANXA8, CFB, GCNT3, SHOX, GOLGA8J, CLCA1, PTGDR, TEX26, ECM1, ANKRD33, NUTM2B, ITGAM, TTC34, GOLGA6A, NAT2, IHH,
KMO, ANXA1, SLX1B, A3GALT2, PADI6, SERPINB5, TMIGD2, CIB3, SCN3B, FLACC1, NCKAP5L, STK26, RNF152, PLAC8L1, JPH4, SLC25A34, SP140, FAM53A, PI4K2B, RAB5B, GLRX3, ZNF440, ARHGEF9, PDAP1, UBXN8,
INTS9, HNRNPH2, NMNAT3, MGAT4B, OVOL1, MINAR1, TRPV2, FAM177B, ACKR3, ALKAL1, DNAI2, DGLUCY, ADIRF, STUM, SPDYE1, NAT14, ACADL, MLLT1, THAP2, U2AF1L4, HEPHL1, PPP1R3C, NOCT, PCGF1, TLR2,
TCOF1, EMID1, MBIP, GALC, SLC2A3, COX16, PSMD7, UBE2Q1, ACVR1, EMSY, ATG5, PKN2, ASRGL1, CACNA1I, CEP295NL, SNPH, INVS, EIF2AK2, KTN1, VSTM2B, NCEH1, NR6A1, EPHA2, GRINA, AQR,
LMNA, KCNQ3, MDP1, QSOX1, PITPNC1, MARCHF7, KANSL1, FRS3, NALCN, SOS2, METAP1D

Decreased expression (122):
SNCG, PCDHB14, RAB11FIP3, FAM229A, BTBD18, DRC3, SLC22A25, CRYBB3, IRF7, STRIT1, IL12A, NKX3-1, TMEM150B, DPF3, GJA5, PLGLB2, KCTD4, VWC2L, SGCG, SLC22A7, CXCR2, CYP3A7, SPMIP3, AMH, GDF6,
PDF, UGT2B4, GPR78, C1QL3, LMOD2, CFAP299, LTF, ZNF638, RTP1, RPRML, ECT2, CHRNA3, KIAA1549, DOCK8, FOS, WDR1, SCAMP1, CKAP2L, BTBD17, RAPH1, RPS12, FZD7, ISCA1, ARHGAP32, DIP2A,
ZBTB49, HNRNPA1, NR2C2, SPN, DUSP26, SCGB3A2, DLGAP5, ACAN, ZNF446, NFKBIA, RRS1, SPRYD7, RPL5, CDC50A, NUP153, KLC4, NUP205, ACY1, MGST2, MYL6, RPL27, DNAH14, ANKRD52, VKORC1, FIP1L1,
CORO1A, DCHS2, LYSMD3, JUND, USP54, SZRD1, AQP4, PPP2R5B, CXCL17, ZNF275, CCDC159, CORIN, SMIM41, SERPINI2, MMRN2, KCNG2, CUBN, EFHC2, GFOD1, KARS1, MIGA2, HACE1, RPS18, SLC22A31, DNM1,
ZBTB1, NT5C3B, SRSF6, SEMA6C, VEGFD, TAS2R31, ZNF404, BAX, ACRBP, UBQLN4, KLF13, MAPT, ENPP3, SLC5A5, KLHL9, ZNF774, TFPT, RABGGTA, CYB5R3, NBPF15, NAB1, KDM8
